Organism: Homo sapiens
Source: Enrichr library LINCS L1000 CRISPR KO Consensus Sigs
Set type: genes differentially expressed after knockdown, knockout, mutation or overexpression of the named gene
Resource: https://maayanlab.cloud/sigcom-lincs/#/Download

Up-regulated or higher (246):
ABCB1, AMDHD2, ANKRD10, ANXA4, ANXA5, AP3S1, ASNS, ASPH, ASPN, ASS1, ATF1, ATP5F1E, ATP5MG, ATP6V0E2, ATP6V1D, BAD, BBIP1, BET1, BUD31, C1S, CAPZA2, CASP2, CASP4, CASP8, CAVIN3,
CCDC91, CCL19, CCL20, CCL8, CCN3, CCNC, CEBPA, CGRRF1, CHN2, CNIH1, COA3, COL15A1, COL3A1, COMMD8, COPS7A, COX17, COX5B, COX6A1, COX6B1, COX6C, COX7B, COX7C, COXFA4L2, CP, CPVL,
CREB3L1, CREB5, CRYBG1, CST3, CXCL10, DBN1, DCK, DCN, DDX60, DPYS, DSE, DYNLT3, EFR3A, EIF2S3, ELOB, EMX2, EPS8, ERGIC2, ETNK1, FGL2, FHL1, FIS1, GALE, GCH1, GLRX,
GNA11, GNAS, GNG10, GSN, GSTT1, GYG1, HBS1L, HCFC2, HLA-G, HNRNPL, HOPX, HOXC6, HPN, HSD17B2, IFI16, IFI27, IFI35, IFI44L, IFI6, IFIT1, IFIT2, IFIT3, IFIT5, IFITM1, IFITM3,
IL32, IRF9, ISG15, ISG20, KCNS3, KRT10, KRT17, KRT18, KRT34, LDOC1, LGALS1, LGALS3BP, LIMA1, LOXL1, LRRC40, LSM1, LSM5, LUM, LY6E, LY96, MAP3K7CL, MBNL2, MBNL3, MDM4, MED21,
MFAP5, MGAT2, MLF2, MOSPD1, MPC1, MPDU1, MRPL12, MRPS12, MRPS28, MRPS35, MT1E, MXRA7, MYL12B, NDUFA3, NDUFB3, NDUFC1, NDUFS4, NDUFV2, NEK7, NIT1, NLGN1, NSG1, NUTF2, NXT2, OGFOD3,
P2RY14, PCLAF, PCOLCE2, PDGFRL, PDLIM2, PDLIM4, PENK, PFDN4, PFDN5, PHB2, PHF11, PHLDA2, PHTF2, PLA1A, PLA2G2A, PLEKHA5, PLOD2, POLR2I, POMP, PPIE, PPP1R1A, PPP2R3A, PRDX6, PRELID3B, PRPF39,
PSG5, PSMB3, PSMB4, PTGIS, PTP4A3, PYROXD1, R3HDM4, RAB2A, RAB38, RAMP1, RBM3, REG1A, RETREG1, RORA, RPL36, RPS17, RPS27L, RPS4Y1, RRAS2, RSAD2, RWDD1, S100A10, S100A14, S100A2, S100A4,
SAR1B, SDC4, SELENOW, SEM1, SERPINA3, SERPINF1, SFN, SH3BGRL3, SLC25A6, SLC4A4, SLC6A8, SMPDL3A, SMURF2, SOAT1, SPINK5, SPON2, SSPN, SSR4, STK39, SUSD5, TAGLN2, TAX1BP3, TENM1, TENT5A, TFPI,
THBS2, TIMM17B, TIMM22, TIMM9, TIMP1, TMEM126B, TNFAIP6, TPI1, TRIM22, TWF1, TXNDC9, UBA52, UGT2A3, UQCR10, UQCR11, UQCRQ, UXT, VAMP5, VAPA, WTAP, XPO7

Down-regulated or lower (250):
SLPI, FUBP1, ATP2A2, CDH11, CXADR, NR2F1, CXCL3, IER5, INAVA, COL7A1, KLK6, KIF5C, ID3, SLC7A7, FEZ1, LSS, PDZRN3, NELL2, ZBTB5, DOCK9, FCN1, MAN1C1, ID4, TOMM20, HEY1,
FPR1, SIK1, NLRP2, CBX5, GPM6A, HNRNPA3, FAM171A1, IDH2, RNF38, PHKA1, ANOS1, PCYOX1, SEMA4D, THBD, ZFP36, RHOB, KIFC1, SCD, SERINC5, SLC26A2, HERPUD1, PBX3, VCP, IVNS1ABP, HS2ST1,
NCF2, SLC39A8, EIF3A, ARID1A, MRTFB, DHRS9, SPOCK2, F3, ETS2, NEBL, MMD, FAM107A, GFOD1, CDH17, RPS6KA2, ALDH5A1, CHST15, GFAP, BAG6, PLIN2, UPK1B, PBX1, FUS, LAPTM5, BRD3,
DACH1, STXBP2, PTX3, HILPDA, TBC1D8, AKT3, SERPINA1, MAP2K6, AUTS2, PLK1, ZNF185, GPRC5A, ADA2, BASP1, EREG, PDIA3, TBX2, PADI2, TNS3, NTS, VWF, LY75, HTRA1, CHST1, FADS2,
KRT20, LCN2, CST1, CD14, MMP12, HERC1, C5AR1, IKZF1, BAMBI, LEFTY1, GJA1, DEFA4, RRS1, S100A12, SHB, CAMP, DNAAF5, TARBP1, RNF44, PEX6, PRG2, FERMT1, ADAT1, RARRES1, PAPSS1,
CRELD2, LTBP1, EPHX1, MAP7, PFKFB3, UNC13B, ADD3, LMO4, CYP26A1, VIPR1, EFNB2, QKI, SYT1, NRCAM, SON, KLK10, SF1, BPHL, LTF, PPP3CA, CPSF1, NAV2, HSPA5, RAP2A, PCDH9,
CTSD, CDH1, ZC3H4, ANXA6, GPX2, PDGFRA, DLK1, EPX, SMAD6, TBX3, PRPF4, ELANE, KAZN, PELI1, TFRC, NPR3, HUWE1, NID2, KRT81, FBP1, EMP2, SNPH, CLC, YLPM1, TTC3,
PTCH1, IGFBP4, NID1, CSGALNACT1, MYH10, SLC12A2, NDNF, IL2RG, NPRL2, NTRK2, CARMIL1, CELSR1, DUOX1, CFAP298, ZFP36L2, NOX1, C3AR1, AEBP1, CLU, MAP3K5, COL4A3, MKI67, ID1, AGR2, CCN2,
ZNF274, FSCN1, PDE4B, SLC23A2, PTPRN2, GPRC5B, S100A7, KRT7, KYNU, BPI, FCGR3B, S100A9, BMP4, NCALD, NPEPL1, CXCL1, S100P, RIOX2, MAST3, PTPRZ1, COL4A5, S100A8, EFHD1, AFF1, PHLDA1,
GPM6B, NMRK1, PABPC4, MARCKS, AZIN1, PRRC2A, JAG1, TULP4, SLC35E2B, NBPF10, SRGN, SYBU, NINL, CXCL5, TKT, CHD7, VEGFA, HNRNPM, ENC1, MEIS2, ERAP2, MNDA, HEPH, CEACAM6, PIEZO1

Set: C12ORF73
